# CPC014 VCAP 24H-bl-010-10.0

Organism: Homo sapiens
Source: Enrichr library LINCS L1000 Chem Pert
Set type: genes differentially expressed after treatment with a drug or compound
Resource: https://clue.io/

Up-regulated or higher (109):
AAK1, ABCA5, ACKR4, ACTL7B, ADCY1, ADH5, AKR1C2, ALG8, AMDHD2, APBB2, APOE, ARFGAP2, ARFIP1, ARHGAP35, ARHGEF3, ARID5B, ASGR1, ASMT, ATF7IP, ATN1, BABAM2, BAX, BCAT1, BCLAF1, BTG3,
C5, CA12, CACNA1D, CALM1, CASP10, CASP6, CCDC144A, CCL18, CCNA2, CD84, CDC14A, CDC45, CDKL1, CHEK2, CHRNA4, CIB2, CLCN7, CLINT1, CRISP1, DCTN5, DNAH17, DNAJC12, DNAJC6, DNMT3L, DOCK2,
DOCK6, DTX3, DYNLL1, EDEM3, ELSPBP1, EN2, EPN2, ERG, ESRRB, EXT2, EZH1, FN1, GJB3, GPATCH2L, GRB10, GRM4, GRN, HCRTR2, HEXA, HFE, HLF, HPRT1, ITGA7, KLHL27, KRT31,
ME2, MNAT1, MOG, NCK2, NOTCH1, NOX4, NPRL3, NTRK2, NUP210, P2RY13, PAFAH1B1, PHGDH, PKIG, PLS1, PPP2R5D, PRKAG2, PROS1, PTGDR, PTPRB, PUDP, RAD50, RAD54L2, REX1BD, SHTN1, SOS2,
SPP1, TAF1A, TIMM44, TRAPPC11, TRAPPC6A, UBE2J1, ZSCAN18, ZSCAN2, ZWILCH

Down-regulated or lower (147):
ABHD2, ACOT13, ACTB, ACTR5, ADAM5, ADGRA2, ADGRE3, ADM, ADRB2, AEBP1, AGGF1, AKT1, ALDH18A1, AMD1, AMH, ANKHD1, ANKRD12, ANKRD36BP2, AP1S1, APAF1, APPBP2, ARHGAP28, ARL1, ARMC8, ASS1,
ATP5MJ, BCAR3, BCKDHB, BCL6, BICD2, BTN3A1, C19orf53, C2CD2, C6orf120, C6orf62, C7, CACFD1, CAD, CARD8, CCNH, CD164, CD47, CD84, CDC42EP3, CDKL5, CDKN2D, CES3, CHD9, CHIC2, CHMP6,
CIAO3, CLK4, CNOT4, COA1, COPZ1, COX6B1, CRISP3, CRK, CRYBB1, DBN1, DEGS1, DENR, DLGAP1, DSP, DUSP3, EED, EFHC1, EID1, ELK4, FOLH1, FUBP1, GABRG2, GABRR2, GAS7, GFI1B,
GK, GNAI1, GPATCH3, GPX7, GRID2, GRK3, GUCY1A2, H2AC4, H2AC6, H2AC8, H2BC5, HAUS6, HGF, HLA-DRA, HNRNPC, HPGDS, HSPA1A, HTR3A, IGF2R, IGFALS, IL1B, IL27RA, ITIH3, ITM2B, JMJD6,
KCNQ2, KDSR, KIFBP, KRT4, LAGE3, LHX1, LSR, MAPRE3, MYL9, NALF2, NPAS2, NPEPL1, NRG1, NUP133, OPLAH, OXCT1, PAFAH1B3, PAICS, PIP4K2B, PKLR, PLEKHH3, PRAMEF12, PRR5, PSME2, PSMG1,
PTPRC, RADX, REEP4, REEP5, RPA1, RPL37, RPL39L, RREB1, SHB, SMNDC1, SNCA, SNHG20, SPTAN1, STAT5B, TADA3, TAF6, TGFBR2, TIMM17B, TNFRSF25, TPD52L2, TRAPPC13, ZC2HC1C
